Set: MW-A1-14
Species: Homo sapiens
Database: Enrichr library LINCS L1000 Chem Pert Consensus Sigs
Set type: genes differentially expressed after treatment with a drug or compound
Resource: https://maayanlab.cloud/sigcom-lincs/#/Download

Up-regulated or higher (248):
BTG3, CCL18, NPAS2, TCL1A, ALDH1A3, MPZL2, PTPRF, SGK1, ESR1, NNMT, TCN1, PTPRG, APBA2, MMP16, RGL1, POLR3C, LITAF, FILIP1L, FKBP4, AIDA, GOLGA8A, HSPE1, VCAM1, ZNF134, XYLT1,
CAMSAP2, ACTL6A, CD46, STAP1, CDK17, NOX4, RELB, SPRY2, LTB, ITGAV, TNC, CEMIP, THBS1, HCK, CAMP, IL1R1, SLCO4A1, LOXL2, SLC30A1, RAB11FIP2, PLAT, FZD10, MCOLN1, TAF7, SHROOM2,
SNCAIP, MUC16, FGFR2, PVALB, PDCD10, DPYSL3, ETS1, DENND1B, STK32B, MFSD1, CSF2RB, SNAP23, RND3, PHLDA1, CTSB, MRPL13, CASP2, FPGS, MAGEA12, CXCL13, TWF1, TACSTD2, TRIB3, GLRX3, NOP16,
MMP9, SPRR3, BCL6, SPON1, PXDN, ACP5, PLAU, MS4A1, ZNF586, MAGEA6, LYPD1, NFE2L3, FBXO21, MAGEA3, TFRC, LSM5, PDZRN3, MLLT11, EMP2, FOXO1, TGM2, CXCL8, KRT13, CXADR, TMEM158,
ARG2, IFI16, LIF, ELK3, SCD5, ZFPM2, SAMD4A, SPIB, ZNF468, L1CAM, ABCA1, KRT19, MCUB, DCHS1, SLC61A1, WNT5A, C7, RAMP1, PHTF2, SPOCK1, CSRP2, SNAI2, STUB1, ABCC5, TNFSF10,
TBC1D9, GPR161, S100A2, CCN1, ZNF551, PTPN18, TXNDC9, CFI, NUP85, ARNT2, KIAA0040, GRB7, PRPS2, PDLIM4, TRAF5, MOCOS, MAMLD1, PFDN4, HSPA4, GRIA2, CYP4B1, COL11A1, NTS, P3H2, MMD,
INHBA, PLA2G4A, TFAP2A, PLN, ANXA1, UBE2N, CD40, CLU, ROBO1, MMP10, IKBKE, MMP11, BANK1, SOWAHC, TGIF1, SLC25A37, CD79B, DCN, EHD3, RRAS2, IL6ST, SHC1, MAN2A1, TFAP2C, NEFH,
GLRX2, RGS13, GPATCH8, TM4SF1, TGFBI, PDE4A, NEK7, SLC20A1, AMIGO2, DDX18, FCRL2, HAT1, S100A9, COLEC12, LXN, ZNF83, GMPR, QPCT, GABRE, PID1, ADAM19, PPOX, RARRES2, MMP2, TES,
PHLDA2, COL10A1, RAI2, LY96, CCNE2, SUSD4, ADAM9, FBLN1, NPL, MICAL2, RTN1, CPA3, EMX2, SRPX2, GPNMB, DBI, LYPD3, FCGR2B, MAGEA1, ALOX5, MT1F, ADAT1, CDH6, TIMM9, PCP4,
NCKAP1, TAGLN, CALD1, LUM, CD55, ADI1, ETF1, PIK3CA, GNG12, OSBPL10, LPAR6, CHN1, MOXD1, IFRD2, GABBR1, COXFA4, SFRP1, SEMA3C, PRAME, RRP15, SELENBP1, NPY1R, MMP19

Down-regulated or lower (238):
AACS, ACTA1, ACTA2, ADCY9, AGR2, AHCYL2, AKR1B1, AKR1B10, AKR1C1, AKR1C2, AKR1C3, ALCAM, ALDH2, ALDH3A1, ALDH3B1, ALDH6A1, ALDOC, AMACR, ANXA6, ASCL1, ASS1, AUH, BCL11B, BCR, BTN3A2,
CA2, CAPN2, CBX1, CCDC92, CCL5, CCNB2, CDC20, CDC25B, CDH1, CDK19, CDK2AP2, CDO1, CEACAM5, CEBPB, CELF2, CFD, CHP1, CIT, CKB, CKM, CLCA2, CLEC11A, CLIC3, COL9A2, COL9A3,
COQ8A, COXFA4L2, CPVL, CREB1, CRLF1, CRYAB, CST3, CSTA, CTSV, CX3CR1, CXCL10, CXCL9, CYBA, DAPK1, DBP, DCTN1, DDX42, DIPK1A, DNTT, DPYSL2, DSP, ECI2, EFHD1, EIF1AY, ELP1,
ENO2, ENO3, EPCAM, EPHX1, ERBB2, ESD, FAM117A, FAM169A, FCGBP, FGB, FGFR4, FHL1, FLNA, FNBP1, FOCAD, FTO, G6PD, GMDS, GOLGA8H, GPR37, GPRC5B, GPSM2, GPX3, GPX4, GRN,
GSTP1, HEY2, HLF, HMGCS1, HOOK2, HSPA4L, HSPA8, HYOU1, IFI27, IGFBP1, IGFBP5, IGFBP6, IKZF1, IMPA2, INHBE, ITM2A, JCHAIN, KBTBD11, KCNK1, KDELR1, KDM5D, KIF14, KIF1B, KLF2, KLHL41,
KPNA2, LAGE3, LAMP3, LPCAT1, LTA4H, LTBP3, MACF1, MAGED1, MALL, MAP2K2, MAP7, MARK4, MNAT1, MSX1, MTUS1, MUC5B, MYB, MYH3, MYL6B, MYO5C, MYOM2, NARF, NHERF1, NKX2-2, NPC2,
NPR3, NQO1, NR1D2, NR3C1, NUCKS1, NVL, PABPC4, PADI2, PAK1, PAN2, PCK1, PCYOX1, PDCD4, PDE4DIP, PDZK1, PER1, PINK1, PIP5K1B, PITX1, PKM, PLD3, PLK1, PLPBP, PLPP3, PLXND1,
PNMA2, PODXL, PPP1R1A, PROM1, PTGER4, PTHLH, R3HDM2, RAB40B, RABGAP1, RAP2A, RASGRP1, RASSF4, RBP4, RBPMS, RCAN2, RNFT2, RPS4Y1, RTN3, RXRA, S100A7, SCG2, SCGB2A2, SCPEP1, SEC13, SEMA4D,
SERPINI1, SIRT3, SIX1, SLAMF7, SLC2A10, SLC3A1, SLC4A4, SLC6A1, SND1, SPATA20, SPINK2, SPTBN1, SRC, SULT1C2, TAF10, TAOK3, TARBP1, TBCD, TECR, TENT5A, TFF1, TFF3, TFPI, THBS4, TKT,
TMC5, TNNC1, TOX3, TSPAN3, TTC39A, TTN, UCHL1, UGT2B17, UNC13B, USP11, VAMP3, VLDLR, WDR7
